Organism: Homo sapiens
Source: Enrichr library LINCS L1000 Chem Pert
Set type: genes differentially expressed after treatment with a drug or compound
Resource: https://clue.io/

Up-regulated or higher (78):
COPZ1, CAPN9, FBXO11, IGF1R, MYO1F, SNCA, ARID4B, CNOT8, ATP6V0E1, NRTN, AGER, INF2, ASB4, FAM149B1, CACYBP, DLAT, TANC2, DPYSL4, APBB2, ITPR1, CALHM2, GRID2, ITGA4, ADH5, DIAPH2-AS1,
PTK2B, MAIP1, CHRDL1, ADAM17, NOTCH1, DNAH9, DSG2, ADCY2, ARHGEF3, C6orf62, TALDO1, PSMA2, TRIM13, CREBZF, ING1, MVB12B, CCL25, CREBBP, GABRB3, ATP11A, PLA2G2E, ASRGL1, C2CD5, CCL18, BEST2,
DOCK6, BATF, NRSN2, DYNC2LI1, AEN, PKP3, PARD3, EP400, ACSBG1, HTT, ITSN2, CPED1, DPM3, EPOR, NAXD, PDIA3, EBP, FRMPD1, ACTG1, RBM15B, JUN, PCDH7, CDH3, CCR9, DNASE2,
BMP7, BTBD2, ADAMTS8

Down-regulated or lower (30):
- ABCF1 (ATP binding cassette subfamily F member 1)
- ABHD2 (abhydrolase domain containing 2, acylglycerol lipase)
- ADGRE5 (adhesion G protein-coupled receptor E5)
- ARG2 (arginase 2)
- ART3 (ADP-ribosyltransferase 3 (inactive))
- ATP5MJ (ATP synthase membrane subunit j)
- ATXN1 (ataxin 1)
- BEX4 (brain expressed X-linked 4)
- CACNA1I (calcium voltage-gated channel subunit alpha1 I)
- CCHCR1 (coiled-coil alpha-helical rod protein 1)
- CNOT6 (CCR4-NOT transcription complex subunit 6)
- CRIPT (CXXC repeat containing interactor of PDZ3 domain)
- CXCL2 (C-X-C motif chemokine ligand 2)
- EAF2 (ELL associated factor 2)
- ERLIN1 (ER lipid raft associated 1)
- F11R (F11 receptor)
- FHL2 (four and a half LIM domains 2)
- GZMK (granzyme K)
- IDS (iduronate 2-sulfatase)
- IGFBP1 (insulin like growth factor binding protein 1)
- ITSN1 (intersectin 1)
- KLHL21 (kelch like family member 21)
- KLHL26 (kelch like family member 26)
- LIG3 (DNA ligase 3)
- PHKA1 (phosphorylase kinase regulatory subunit alpha 1)
- PPID (peptidylprolyl isomerase D)
- PTPN13 (protein tyrosine phosphatase non-receptor type 13)
- RAB11FIP2 (RAB11 family interacting protein 2)
- SMYD3 (SET and MYND domain containing 3)
- ZMIZ1 (zinc finger MIZ-type containing 1)

Set: CPC006 SW620 6H-hki-272-10.0
